Organism: Mus musculus
Source: Enrichr library RNAseq Automatic GEO Signatures Mouse
Set type: genes differentially expressed between conditions of a GEO RNA-seq study

Up-regulated or higher (250):
Des, Myo5c, Heg1, Ccn2, Lyve1, Tmem100, Hecw2, 4930523C07Rik, Map4k2, Usp54, Thbd, Utrn, Egfl7, Sh3bgrl, Arhgef26, Aldh2, Stard9, Scd2, Lamc2, Fgfr3, Cavin2, Syne1, Akr1c14, Cemip2, Cdkl5,
Hmcn1, Nbea, Tmem176b, Npr3, Acss1, Sftpd, S1pr1, Bcam, Serping1, Foxp1, Cfh, Tek, Lrrk2, Ccdc107, Ramp2, Fry, Ephx1, Ndrg2, Tbc1d2b, Itpr1, Gramd2a, Map3k6, Angpt1, Zhx3, Ptprb,
Itga8, Ttll7, Mal2, Lyz2, Sirpa, RP24-560O24.2, Pten, Dpysl2, Foxf1, Zbtb4, Nbeal1, Rnf213, Lama3, Icam1, Ctsc, Pitpnc1, Csgalnact2, Ptprm, Celf2, Cped1, Dennd3, Cd55, Zbtb20, Lpin1, Rapgef4,
Gucy1a1, Snx13, Wls, Gstm2, Tmod1, Lamp3, Clec14a, Syne2, Etv5, Sptbn1, Nr1d2, Fmo1, Tm4sf1, Gpam, Tmcc2, Lmo7, Enpep, Tmem204, Calcrl, Anxa3, Exph5, Id1, Il4ra, Cenpb, Gas6,
Pde3a, Npnt, Gm14391, Nkd1, Ager, Nfib, Gstm1, Mapt, Zeb2, Sulf1, Rapgef5, Tspan12, Prex2, Osbpl6, Bmpr2, Fzd4, Tmt1a, Pcolce2, Cadm1, Ctsh, Nfkb1, Mtrnr2l7, Acer2, Rpl37, Lbh,
Sparcl1, Tef, Retreg1, Snx25, Golim4, Mid1ip1, Slc12a2, Vim, Tmtc1, Rasal2, Ptprg, Tspan7, Pde5a, Lratd2, Myzap, Tppp3, Nf1, Rabgap1l, Prss23, Ubl3, Rbms3, Slfn5, Prdx6, Jcad, Map3k20,
Cav2, Antxr2, Tspan2, Timp3, C1ra, Limch1, Abca5, Mfsd6, Mcf2l, Prkca, Cldn5, Dmd, Cask, Herpud1, Fam174b, Ace, Mecom, Selenop, Macf1, Selenbp1, Glul, Adgre5, Per3, Ralgapa2, Gm21769,
Cd44, Ccdc141, Cyp4b1, Ttn, Nebl, Rnase4, Sort1, Zfp101, Pmp22, Fhl1, Akap13, Hopx, Slc34a2, Timp2, Cebpd, Msn, Gsap, Scnn1a, Ptprd, Rtkn2, Aqp1, Tspan13, Mfap3l, Mxra8, Socs2,
Ces1d, Akt3, Gsn, Hsd11b1, Cav1, Hey1, Pon3, Kansl1l, Synm, Spock2, Slc6a14, Sult1a1, Gpr155, Vwf, Marveld1, Nrp1, Cd24a, Cd36, AU021092, Mindy2, Scn3b, Itpr2, Scnn1g, Lrp4, Sorl1,
Col4a5, Prx, Plxdc2, Emp2, Alcam, Cdo1, Fgf1, Mrc1, Pxdc1, Tmem176a, Bicd1, Ano1, Nherf2, Cd47, Creb5, Ptgfrn, Mbnl1, Cxadr, Dram1, Atp8a1, Cp, Clec2d, Clic5, Aff1, Klf9

Down-regulated or lower (250):
Aamp, Actg1, Actn4, Actr2, Afap1, Afap1l2, Akt1, Alpl, Amot, Anapc2, Ank, Anp32b, Anxa11, Ap2a2, Appbp2, Aprt, Arhgap10, Arhgef6, Arid3a, Atp6v0c, Atxn10, Bahd1, Baz2a, Bbx, Bclaf3,
Brd3, Bsg, C2cd2, Ca4, Cald1, Camsap3, Cd164, Cd63, Cdc73, Cdh3, Cdkn1c, Cds1, Clip2, Cmtm4, Creb3, Ctr9, Ctsa, Cul4b, Cul7, Cyb5r3, Ddb1, Ddr1, Dlg5, Dlgap4, Dnmt3a,
Dot1l, Dsc2, Dsg2, Dysf, Eif1a, Eif2s2, Eif3a, Eif4g1, Eif5b, Epn3, Eps8l2, Erlin2, Ero1a, Exoc3l4, Ezr, Fam120a, Fam53c, Fbxl19, Fignl2, Flnb, Fn1, Fstl3, Gapdh, Gga2, Gigyf2,
Gjb2, Glmp, Gm11410, Gm12346, Gm13340, Gm2a, Gm8797, Gng12, Gprc5c, Grb10, Helz, Hic2, Hmgn2, Hmgn5, Hnrnpa2b1, Hnrnph1, Hsd17b2, Igf2, Igf2bp2, Inf2, Iqgap2, Itga5, Jade1, Jade3, Kank1,
Kat7, Kazn, Khnyn, Kirrel1, Klhl13, Kmt5a, Krt18, Krt8, Lamc1, Las1l, Lasp1, Lgals9, Lgalsl, Liph, Llgl2, Lpcat3, Lrrc59, Lzts2, Maged1, Maged2, Maoa, Map4k4, Mapre2, Marcksl1, Mbnl3,
Mest, Mlec, Morc4, Morf4l2, mt-Co1, mt-Cytb, mt-Nd1, mt-Nd5, Mta3, Mtmr4, N4bp2, Nabp1, Natd1, Ndrg1, Nectin2, Nid1, Nid2, Nucleolin, Obsl1, Odc1, Olr1, Otud5, Pabpc1, Palm, Parm1,
Pcbp1, Pdcd4, Pdlim1, Peg10, Peg3, Pex14, Pex5, Phf13, Phf8, Phlpp2, Pip5k1a, Plagl1, Plbd1, Plekha6, Plekha7, Pmpca, Poldip3, Prdx4, Prkcsh, Rad21, Rad23b, Rap2c, Rbbp7, Rbms2, Rflnb,
Ripor1, Rlim, Rnd2, Rnf4, Rnf44, Rpl10, Rpl3, Rybp, S100pbp, Sema4d, Septin5, Septin8, Septin9, Serpinb9b, Serpine2, Sfmbt2, Sin3b, Slc16a1, Slc16a3, Slc2a1, Slc30a4, Slc35f5, Slc38a1, Slc38a6, Slc39a14,
Slc40a1, Slc45a4, Slc4a2, Slc6a2, Slc7a1, Slc7a5, Smtn, Snx9, Src, Srrm1, Tab2, Tardbp, Tbrg1, Tdrp, Tfdp1, Tfrc, Tgm2, Tinagl1, Tmem150a, Tmem37, Tnfaip2, Tnk2, Tpcn1, Trim41, Trip12,
Trpv2, Tut4, Uaca, Uba6, Ubap2, Ubb, Ube2h, Ube2o, Ube2q2, Ube2z, Unc119b, Unc5b, Vasp, Vat1, Vdac1, Ywhae, Ywhag, Zbtb10, Zc3h15, Zfand2a, Zfp568, Zfp655, Zim1, Zwint, Zxdc

Gene set: Mapping Allelome Tissue-Specific Allelic GSE75957 36
Study: GSE75957
